Gene set: Phenylhydrazine-78 mg/kg in Water-Rat-Liver-0.25d
Species: Rattus norvegicus
Database: Enrichr library DrugMatrix
Set type: genes differentially expressed in rat or human cells and tissues after a compound
Resource: https://ntp.niehs.nih.gov/drugmatrix/

Up-regulated or higher (328):
Icam1, Cdh17, Myo1b, Zfp354a, Plrg1, Atp6v1h, Tm4sf4, Mrps33, Hikeshi, Dhtkd1, Cyp7a1, Kars1, Tardbp, Gstm1, Cops4, Reep6, Tmem41a, Rfk, Copa, Gc, Prps1, Atp5mc3, Atp5mc2, Ip6k1, Fmo3,
Tmem150a, Prelid1, UGT1A6, Chst10, Psmd2, Apcs, Ubqln1, Apoa5, Avpr1a, Psmc2, Nop10, Nlgn2, Lars1, Guk1, Orm1, Srm, Faap24, Esd, Tmem14c, Bckdhb, Ran, Ctsl, Glul, Gnai3, Rps19,
Cox7b, Sert1, Cox18, Prkar2a, Cept1, Cox5a, Psme1, Ccdc47, Acp2, C1qbp, Akr1c14, Aldh3a2, Rps6, Tars1, Havcr1, Mrps23, LOC679725, Cpt2, Gls2, Sdhd, Rdh16, Cops6, Cd14, Hspb8, Pah,
Septin9, Vmp1, Taldo1, G0s2, Pcbp1, Ctnnbl1, Rab5if, Pecr, Pigr, Chpt1, Vdac3, Inhbe, Pttg1ip, Rpl6, Rnase4, Cyp1a1, Vkorc1, Hp, Pccb, Pbld1, Vdac2, Psma2, Golga7, Rpl12, As3mt,
Sdcbp, Dgat2, Fyttd1, Hsd17b6, Kctd6, Arl6ip5, Acy1, Selenbp1, Snw1, Ndufb7, Cnot10, Stat3, Tubb4b, Zfp638, Acta2, Sult1e1, Rpl10a, Mrfap1, Fbp1, Tacr1, Zc3h15-ps3, Ppp4r3a, Dmgdh, Rab17, Pdcd2,
Pfkfb1, Tsku, Ugt2b15, Hspa5, Psmd3, Rps8, Gars1, Khk, Agpat2, Serpina11, Eif5b-ps1, Mrto4, Os9, Ppcs, Herpud1, Akr7a3, Ugdh, Fbxw5, Atp1b1, Pgam1, Fam120a, Eef2, Akt1, Apoa2, Hmga2,
Slc3a2, Serpina3m, Rpl29, Chmp5, Ybx1, Psma6, Raly, LOC120102456, Gstt3, Use1, Gabarap, Acat1, Sdhb, Id2, Psmb7, Fahd2a, Zfp260, Pacc1, Psmb3, Mst1, Slc25a3, Polg2, Cops2, Adora3, Smim14,
Atp5f1a, Glod5, Rexo2, Ldhal1, Ahcy, Ndufb10, Mat1a, Prdx1, Hmgcr, Rps20, Shmt2, Eci3, Bpnt1, Rbm8a, Timm10, Nomo1, Vps4a, C3, Atp5mc1, Serp1, Atp5mf, Mif, Psma4, Spcs3, Rnf130,
Cisd3, Retreg1, Ftcd, Ndufa5, P4hb, Osbpl9, Pcca, Psma5, Acadvl, Vtn, Cyp1a2, Psmc5, Fgb, Ephx2, Actr10, Csad, Nploc4, Tgoln2, Rbis, Tmed9, Rpl23, Bcap31, Cope, Ugp2, Mrps5,
Nr1h4, Cycs, Cbs, Churc1, Selenop, Rtcb, Pkdcc, Psma1, Hspa8, Stard7, Apoe, Asgr1, Txn1, Rpl32, Coq3, Pgrmc1, Hspe1, Sult1a1, Psmd12, Cfl1, Emc10, Nqo1, Ppp1cb, Rbp1, Pgk1,
Pnpla2, Hsd3b7, Serpina3n, Pitpnb, Bola3, Rpsa, Isca2, Smad5, Aadat, Ctsh, Irak1, Slc38a2, Nr1h3, Serpina3c, Gnmt, Tmed2, Phb2, Dnajc3, Mogs, Nptxr, LOC366772, Ndfip1, Cfi, Psmc4, Fgf9,
Insig2, Ptcd3, Timm13, Uqcrh, Etfb, Hacl1, Ppp1r3c, Zwint, Slc37a4, Popdc2, Cyp3a18, Map2k5, Hrg, Rida, Nudt4, Yars1, Rps15, Sult2a1, Tcp1, Psmd4, Prph, Babam2, Gamt, Pmpca, Sod1,
Sars1, Psmb2, Ola1, Tfam, Sephs2, Rbbp7, Kynu, Gpat4, Hsd17b12, HSD3B, Nr1i2, Gck, Pon2, Dstn, Rack1, Acadm, Gckr, Cdv3l1, Uso1, Glyatl2, Rpl10, Cltc, Cfap20, Glrx3, Usp14,
Hadh, Tagln2, Pold4

Down-regulated or lower (272):
Tpt1, Ypel3, Npc2, Tram1, Gnpnat1, Rpl35a, Aldh6a1, Ivd, Gsta2, Cyp51, Arg1, Fbh1, Spp2, Mvd, Abca8a, Stat2, Cdo1, Papss2, Fabp1, Psmb9, Pebp1, Cyp2c22, Fth1, Mgst1, Sparc,
Ndufb11, Pxmp2, Amacr, Cyp2e1, Akr1d1, Hao2, Swi5, Lamtor2, Id3, Ammecr1l, Alb, Vegfa, G6pc1, LOC100125365, Klkb1, Slc40a1, Zfand6, Laptm4b, Cdh1, Tat, Tmem50a, Cth, Akr1a1, Numb, Ptgr1,
Alad, Bkgd, Ehhadh, Rab38, Sc5d, Ldha, C4bpa, Acadl, Hspb3, Tmt1a, Cstb, Rpl39, Hsd17b2, Gch1, Azgp1, Cd74, Fcgrt, Ubl4a, Ppp1ca, Manba, Uqcc2, Iah1, Apoc1, Mtch2, Uqcrc2,
Baz1b, Carhsp1, Pyroxd2, Mrpl16, Tmem218, Slc10a1, Ccl6, C2, Ndufb8, Acsl4, Adh1c, Pck1, Usp3, Adhfe1, Ube2r2, Lhpp, Mtarc1, Sds, Tst, Cxcl1, Idi1, Cyp3a23-3a1, Wdr11, Dhrs1, Wfdc2,
Ubl3, Stac3, Kmo, Slc25a30, Egfr, Mtarc2, Slc66a2, Acox2, Dram2, Serping1, Cyp2c6, Tor1a, Dab2ip, RGD1309362, Serpina10, Nipsnap1, Rnf114, Rdh11, Tnfsf12, Rarres2, Cxcl12, Sdf2l1, Hmgcs1, Tnfrsf9, Cpt1a,
Pip4p1, Tmem256, Acaa2, Anapc11, Mpc1, Pemt, Rps17, Asgr2, Nr0b2, Gucy1b2, Cd99l2, Vps29, Grhpr, Pmvk, Pgap6, Cd302, Nedd4, Tmbim6, Stmp1, Lsr, Lrp1, Larp4b, Amfr, Fads2, Slc22a7,
Rps3a, Prodh2, Acly, Trap1, Serpind1, Tbca, Proc, Gsta3, Cp, Fabp7, Bach1, Gchfr, Ephx1, Slc19a2, Pc, Inmt, Decr1, Cideb, Sfr1, Cox7a2l, Yrdc, Washc3, Rps10, Depp1, RGD1565889,
Rnf19a, Naxe, Tmem53, Fads1, Rnf5, Fmo1, Erlin1, Erp29, St3gal6, Ppm1a, RT1-Da, Ca3, C1qa, Dnase1l3, Itm2c, Nsdhl, Osgin1, Cavin3, Asic3, Macrod1, Atp6v0b, Dpyd, Srd5a1, Pfdn5, Acp3,
Psmb10, C9, Prkd3, Cxxc5, Sub1, Fdft1, Lcat, Ttn, Rnls, Plbd2, Acaa1b, Polr2i, Hacd2, Apoa1, Mcee, Bsg, Mrpl9, Mvk, Lage3, Luc7l2, Tmem176a, Abhd14b, Il33, Cdc42, Abcc6,
Hprt1, Mgmt, Eif2s3, Cyp2a2, Tmed7, Lamtor1, Nme1, Rnf128, Echs1, Fmo5, Eif2s1, Gbe1, Fcna, Kmt2b, RGD1565157, Cbr4, Nit2, Comt, Adi1, Zfp36l1, Scp2, Cpeb4, Msrb1, LOC120101643, Tcea3,
Prdx4, Hpn, Gdf15, Wbp2, Sdc2, Cyp2c11, Pon1, Fndc3a, Nudt16l1, Aif1, Pnrc1, Tpsb2, Nrep, Stard10, Cela1, Rai14, Ang, Upb1, Grpel1, Marchf6, Urah, Slc38a3
